# Genes Down-Regulated In Expression In Caudate Nucleus Of 18 Mon HdhQ150 HD Mice GSE32417

Organism: Homo sapiens
Source: Enrichr library HDSigDB Human 2021
Set type: gene signatures collected for Huntington's disease research
Resource: https://www.hdinhd.org/

Genes (9):
- SCN4B (sodium voltage-gated channel beta subunit 4)
- PDE10A (phosphodiesterase 10A)
- PENK (proenkephalin)
- ADORA2A (adenosine A2a receptor)
- GPX6 (glutathione peroxidase 6)
- RYR1 (ryanodine receptor 1)
- CA12 (carbonic anhydrase 12)
- GPR6 (G protein-coupled receptor 6)
- SLC4A11 (solute carrier family 4 member 11)

Study: GSE32417
